# RC3H2

Organism: Homo sapiens
Source: Harmonizome dataset CM4AI KOLF21J CRISPRi Gene Perturbation Atlas
Set type: gene perturbation
Association: gene-gene perturbation associations by differential expression of gene A following perturbation of gene B
Measurement: gene expression by RNA-seq

ring finger and CCCH-type domains 2.  (NCBI Entrez Gene Database, 54542)

Increased expression (232):
CTRC, TMEM100, LMO1, CSTL1, PAX5, SSMEM1, OLFM4, OPRL1, ASPA, SHCBP1L, IL5RA, SERPINE3, XAF1, OR52A5, PPBP, PRELP, NXPH4, OR1A1, RAX, DGAT2L6, SSTR1, FBLN7, TCAF2, SPACA5, MPP4,
TDO2, STAP1, RNASE6, TPRX1, HOXB1, RBP3, MAFA, UBE2NL, PTGS1, CA7, C1orf146, MS4A15, ZNF467, OCM2, KCNE1, S100A1, PNOC, C1GALT1C1L, ASCL5, RXFP3, COXFA4L2, XKR3, RASD1, GCSAM, SELL,
MS4A3, PLEK2, TAS1R2, FAM131C, PGLYRP3, ADRB1, FOXN4, CIROZ, SPMIP9, PRRT1B, SPAAR, H2AC1, NSG2, CPHXL2, GNGT2, GPR35, OVOL1, CCR3, PCDHA3, ZNF436, TBX20, PLVAP, HABP2, SRPX2, HRH1,
LRRD1, SLC6A5, PRDM7, GGT5, EXOC3L4, MYOC, TBX3, LYLDT1, SLAMF1, MYH13, OR2A12, CBLN3, VSX2, SLC26A4, ZNF648, GPR119, MRLN, OTP, INCA1, LRRC15, ITGB7, SCNN1B, A3GALT2, PCDHGB1, ZNF366,
MBOAT4, OR8J1, PHOSPHO1, KRT15, HTR1B, CEACAM16, MAN2A2, CHRNA6, SFTA2, TBXA2R, CATIP, CBX8, CDRT15L2, APOC2, TEX12, GOLGA6B, KLF2, LCN1, FSHR, CRYBB2, HCRT, ZNF541, AKNAD1, SLFN12L, SIGLEC15,
CA5A, TRPM1, S100Z, MOG, TMPRSS15, CYTH4, SPNS3, TRIM7, PF4V1, ANGPTL5, AHSG, DNAH8, C17orf78, MYOZ2, ERVV-2, TBC1D28, SH2D1B, ITGA8, RGS4, SLC38A3, TBC1D26, FAM25G, AMER3, DCAF8L2, SERPINB5,
GOLGA8M, LHX5, ADGRF5, ACSM5, TRHR, STMND1, RCSD1, KLHL31, TECTA, ETFBKMT, TNRC6C, RNF166, GPR143, RPL3L, PAQR9, PCDHA5, TCF7L2, WDR36, DNAJC15, KLHL21, ALS2CL, SLC35D4, PBLD, MTSS1, TMEM92,
PLAGL1, LYPD6, FAM156A, DOCK1, FCGBP, C2orf92, STK33, SIAH3, RASL10A, LEF1, GNGT1, TOGARAM1, PDP1, ACOT13, ZBTB40, GLRA3, LIMD1, RBFA, AFTPH, PAQR8, MPP3, CRHR1, IRGM, MATCAP2, MAP3K4-AS1,
DDX19B, MCTP1, SENP7, ELAVL2, MAP7D1, NELFCD, FNDC10, UCK1, WFDC10B, EIF2B1, PRKCE, RTL10, APLP2, NCKAP5, RTN4IP1, WDR91, ZMAT3, JHY, MACIR, SAV1, RAPGEF6, HPS5, SMYD3, IRF6, LRRC37A,
PPM1H, LMBR1L, ZBTB22, SEC61A1, RRP1B, USP31, TNNT2

Decreased expression (120):
- CABCOCO1 (ciliary associated calcium binding coiled-coil 1)
- TNFSF15 (TNF superfamily member 15)
- MSC (musculin)
- MYOM3 (myomesin 3)
- BRINP3 (BMP/retinoic acid inducible neural specific 3)
- DRP2 (dystrophin related protein 2)
- BTBD19 (BTB domain containing 19)
- TWIST1 (twist family bHLH transcription factor 1)
- ANGPTL7 (angiopoietin like 7)
- FGF20 (fibroblast growth factor 20)
- FOXO6 (forkhead box O6)
- DES (desmin)
- EDN1 (endothelin 1)
- PLXDC1 (plexin domain containing 1)
- PON3 (paraoxonase 3)
- POLR1H (RNA polymerase I subunit H)
- H2BC1 (H2B clustered histone 1)
- RAG1 (recombination activating 1)
- RPL24 (ribosomal protein L24)
- MYEOV (myeloma overexpressed)
- TAF10 (TATA-box binding protein associated factor 10)
- ASIC3 (acid sensing ion channel subunit 3)
- LGSN (lengsin, lens protein with glutamine synthetase domain)
- MTMR11 (myotubularin related protein 11)
- C6orf118 (chromosome 6 open reading frame 118)
- AXDND1 (axonemal dynein light chain domain containing 1)
- PCDHB14 (protocadherin beta 14)
- TNR (tenascin R)
- CHIT1 (chitinase 1)
- FAM209B (family with sequence similarity 209 member B)
- TMPPE (transmembrane protein with metallophosphoesterase domain)
- CD248 (CD248 molecule)
- CHST1 (carbohydrate sulfotransferase 1)
- SH2D4B (SH2 domain containing 4B)
- LAIR1 (leukocyte associated immunoglobulin like receptor 1)
- CLDN34 (claudin 34)
- SPHKAP (SPHK1 interactor, AKAP domain containing)
- GABRQ (gamma-aminobutyric acid type A receptor subunit theta)
- BTN1A1 (butyrophilin subfamily 1 member A1)
- ZBTB2 (zinc finger and BTB domain containing 2)
- PFAS (phosphoribosylformylglycinamidine synthase)
- QTRT2 (queuine tRNA-ribosyltransferase accessory subunit 2)
- DBI (diazepam binding inhibitor, acyl-CoA binding protein)
- HNRNPD (heterogeneous nuclear ribonucleoprotein D)
- RPS27A (ribosomal protein S27a)
- EEF2KMT (eukaryotic elongation factor 2 lysine methyltransferase)
- RPL35A (ribosomal protein L35a)
- ZXDB (zinc finger X-linked duplicated B)
- ZNF408 (zinc finger protein 408)
- ZSCAN20 (zinc finger and SCAN domain containing 20)
- BOK (BCL2 family apoptosis regulator BOK)
- RPL37A (ribosomal protein L37a)
- MMP24OS (MMP24 opposite strand)
- SLC25A4 (solute carrier family 25 member 4)
- NINL (ninein like)
- ACKR4 (atypical chemokine receptor 4)
- ADGRD1 (adhesion G protein-coupled receptor D1)
- SULT1A3 (sulfotransferase family 1A member 3)
- NOCT (nocturnin)
- CTPS1 (CTP synthase 1)
- DNAH10 (dynein axonemal heavy chain 10)
- EFCAB8 (EF-hand calcium binding domain 8)
- RPL27 (ribosomal protein L27)
- CFAP70 (cilia and flagella associated protein 70)
- BRF2 (BRF2 general transcription factor IIIB subunit)
- ARHGDIG (Rho GDP dissociation inhibitor gamma)
- CDKN2D (cyclin dependent kinase inhibitor 2D)
- RC3H2 (ring finger and CCCH-type domains 2)
- SLC67A1 (solute carrier family 67 member 1)
- RPS24 (ribosomal protein S24)
- ARMC5 (armadillo repeat containing 5)
- TGIF2 (TGFB induced factor homeobox 2)
- KCNJ11 (potassium inwardly rectifying channel subfamily J member 11)
- SCARF1 (scavenger receptor class F member 1)
- HNRNPDL (heterogeneous nuclear ribonucleoprotein D like)
- GCFC2 (GC-rich sequence DNA-binding factor 2)
- PYGO1 (pygopus family PHD finger 1)
- HMGN2 (high mobility group nucleosomal binding domain 2)
- TBL3 (transducin beta like 3)
- C2orf68 (chromosome 2 open reading frame 68)
- LONRF2 (LON peptidase N-terminal domain and ring finger 2)
- RASL11A (RAS like family 11 member A)
- VIPAS39 (VPS33B interacting protein, apical-basolateral polarity regulator, spe-39 homolog)
- ACTB (actin beta)
- CKB (creatine kinase B)
- RPS5 (ribosomal protein S5)
- SULT1C4 (sulfotransferase family 1C member 4)
- UBN1 (ubinuclein 1)
- UQCRH (ubiquinol-cytochrome c reductase hinge protein)
- GNAS (GNAS complex locus)
- MRPL13 (mitochondrial ribosomal protein L13)
- BZW2 (basic leucine zipper and W2 domains 2)
- RPL15 (ribosomal protein L15)
- MAP1A (microtubule associated protein 1A)
- HTR2B (5-hydroxytryptamine receptor 2B)
- CRCP (CGRP receptor component)
- SCRN1 (secernin 1)
- UQCC4 (ubiquinol-cytochrome c reductase complex assembly factor 4)
- MOB1A (MOB kinase activator 1A)
- GARS1 (glycyl-tRNA synthetase 1)
- C14orf119 (chromosome 14 open reading frame 119)
- ZNF830 (zinc finger protein 830)
- JPH3 (junctophilin 3)
- RARA (retinoic acid receptor alpha)
- RPL36 (ribosomal protein L36)
- RPL22 (ribosomal protein L22)
- HCFC1 (host cell factor C1)
- E4F1 (E4F transcription factor 1)
- MAPKBP1 (mitogen-activated protein kinase binding protein 1)
- HK1 (hexokinase 1)
- NHEJ1 (non-homologous end joining factor 1)
- CLUH (CLUH binding protein of NUMT mRNA)
- PRKRIP1 (PRKR interacting protein 1)
- RPL21 (ribosomal protein L21)
- PRSS16 (serine protease 16)
- PTPRE (protein tyrosine phosphatase receptor type E)
- TNFRSF25 (TNF receptor superfamily member 25)
- MED10 (mediator complex subunit 10)
- ZNF480 (zinc finger protein 480)
- PARVA (parvin alpha)
